# CRCGN015_HEPG2_48H:C20

Organism: Homo sapiens
Source: Harmonizome dataset Carcinogenome Chemical Perturbation Carcinogenicity Signatures
Set type: small molecule perturbation
Association: gene-small molecule perturbation associations by differential expression of gene following small molecule perturbation
Measurement: gene expression by L1000 assay

mitoxantrone 3.33 um perturbation at 48 h in HEPG2 (Carcinogenome)

Increased expression (1000):
STIMATE, CNGA1, GADD45B, ASIC4, CELA2B, HTR6, SSBP2, CRYBB1, DNAI4, FUT1, GPR162, TUSC3, IQSEC2, PRKAR2B, ZNF415, DRD5, HIGD1B, ADGRF1, PIK3CA, PCDHB6, CA7, ICAM5, SLC9A3, HPCAL4, CACNG2,
KCNJ5, PRRG2, IL25, EGF, GHRH, KLK15, CSRNP3, PTPRN, INSL5, NXPH4, OR3A3, DUSP28, ST7L, OPRD1, NEK11, KCNA1, INPP4B, GPRC5D, CHAC1, FRMPD4, ATOH1, DPF1, ENTREP2, PRDM9, ADAM30,
SRI, PITX3, PRDM12, RTL8A, DOC2B, NTSR1, TERT, BZW2, FFAR3, KIAA0319, FGF23, AJAP1, HHLA1, TULP1, SLC24A4, FGF5, RASL10A, WNT6, PRAMEF13, CRYBA2, PRKCE, RPS6KA6, PTPN6, RAB43, CAMK1D,
PFKM, FOLR3, SEMA7A, NECAB2, TNFRSF13B, UBE2L6, BMP10, PPIL6, TAAR5, UNC13A, PTPRT, AIPL1, AK5, MYF5, CRYBA4, KRT83, CHRNG, GPR63, IL1RAPL2, PRRG3, DOC2A, ACVRL1, ARMCX5-GPRASP2, KRT32, PCDHB8,
TAGLN3, EMILIN2, ADRA2B, H2AP, REM1, EMX1, FAM90A1, CCRL2, DNAH6, B3GNT4, GIPR, DRD1, TRPC4, KIF26B, PNLIPRP1, OPN1MW3, BTBD8, PDYN, KLK5, HCN4, SLC13A4, CHST4, KCNE1, PDE6B, TUBA4B,
PAX1, CALY, ASIC2, GFRA4, CFAP69, SCN3B, SLITRK2, GRM5, CD22, VENTX, RNF25, RHBDL1, SLC34A1, BEST2, GRPR, CEBPD, CTRC, TCP10L, WRNIP1, GRIK4, KCNB1, GRM7, MYH4, CRYGA, GSTT4,
OR2H1, MYO16, GPR132, TSNAXIP1, TLL2, VTCN1, GP9, ST8SIA3, KCNC4, KCNA10, PSORS1C1, OR10J1, BRME1, TP73, NYX, PLCH2, NR5A1, B3GALT5, CEP15, TRPV5, ADCYAP1R1, A4GNT, APOBR, B3GALT2, ANKS1B,
CHRM5, OR7A10, APOL5, EFNA2, OR3A1, SEPTIN5, AVPR2, TREH, ARHGEF9, PNMA3, PEX5L, HUNK, FRMPD1, JHY, GATA1, CXCL2, OR10H3, AANAT, SERPINI2, FAABTP, KCNH1, OTOR, NMBR, GRIN2A, ATRNL1,
LRRN2, EFCC1, GRIN2B, KIR2DS2, GALNT8, GHSR, NRGN, KCNN1, CD200R1, ABHD8, HTR1E, DRD2, NNAT, H2BC3, KISS1, POU6F2, SARM1, CHRM2, CAMKV, CLXN, DNAJC17, PNLIPRP2, MYO15A, GPR75, GNA15,
FAM246A, ADGRB2, MSR1, ARHGAP22, GPR15, NME5, CORT, TEX11, SCN4A, ARC, IFNW1, CFAP45, INSRR, SCN2A, SLC7A4, DGKB, PPOX, MSI1, AMPD1, PRSS50, PIK3R5, DUSP4, INA, NDUFAF5, GUCA2B,
GPR85, DUSP21, MOGAT3, RPL39L, P2RX6, PLEKHG5, KCNQ4, SSTR3, BARX1, COLEC10, FSCN2, RBPJL, SPEF1, STARD8, SCN10A, JMJD4, BFSP1, OTUD7B, ZNF257, NENF, PRMT8, MMP27, LDHB, KCNJ1, SV2A,
DNAH9, MLF1, ADCYAP1, TMEM223, CELA3B, PDE6A, SLC2A4, LIN7B, POU3F3, GPR21, DRP2, CCDC181, NPY4R2, ARHGEF38, NOVA2, CINP, MTMR10, NTN3, CCDC33, CAB39L, ZNG1A, CLDN14, AKAP5, SLC15A3, LRRC49,
SLC5A2, SIGLEC8, NTNG2, HRH2, IAPP, HTR1A, INS, NPHP1, GCNT4, EEF1AKMT4-ECE2, PDE1B, DOT1L, IL12RB1, P2RX2, CLDN8, DNAH2, SBDS, PLA2G1B, MGAM2, PRLH, SORCS3, GABRB2, LINC02210-CRHR1, ZNF215, GPR6,
CXCR4, SLC6A5, ANKRD46, TEX13A, GPRIN1, KCNB2, MOCS1, ARMCX4, DNAI1, AQP8, OR2H2, H2BC15, CCT8L2, GNAO1, SH3TC2, HTR1B, FABP6, SUPV3L1, IMPG1, PRKCG, FOS, HOXB8, HSPB3, KCNQ3, GABRG3,
EFNB3, ANO2, IQSEC3, CELA2A, GJA5, ANKRD37, LRTM1, ADAMTS8, H2BC17, PLA2G2F, RAB40A, LGI2, TIMP2, C3AR1, TAS2R1, TAS2R3, CAPN11, TRIM11, CHD6, ACTL6B, CFAP43, CYP17A1, TSKS, SPATA7, RXFP3,
CDKL3, ARPIN-AP3S2, WNT7A, GJA9, SLC28A1, CAMK1G, MAPK11, GNG3, KRTAP5-3, SLC8A2, SLC12A1, THRB, SYP, TUBAL3, IL1B, CAMK2A, FSHR, GCG, PARD6A, IFT56, PRR15L, AMHR2, VWA7, CDH8, JPH3,
PAX7, HSFX2, CARD14, SLC4A3, TRHR, CYP2A13, SIGLEC9, CACNG3, TRHDE, GRIK3, MAGEL2, CRYGB, CLUL1, NHERF4, CTRB2, LGALS13, OR12D3, SPMAP2, TNNT1, FRMD1, PDZD7, HES2, GPR27, LBX1, STYK1,
NCR1, ALK, SIRT4, PROP1, RSPH14, SPATA17, KRT37, SLC1A7, GPC5, TRIM13, GUCY2F, GJA8, HRH3, CHRM4, GRAMD1C, LFNG, NEUROG3, ECHDC3, KCNQ2, LINC02854, SSTR4, BBS9, OR2J3, GPR32, SLC18A3,
SYNGR4, CNTFR, DGKQ, CXXC4, PNMA8A, WIF1, DYRK4, USP29, S1PR2, NHERF2, SCNN1D, RGS14, CRHBP, CASS4, DNAH3, PSG7, CCDC71, SIGLEC6, MAGEC3, BRS3, MPIG6B, RUSC2, HOXB1, KLK1, TMEM143,
PRAMEF10, ZNF175, H2BC21, TPSG1, TMEM8B, PCDHB13, SLC27A6, SEC14L4, MYO3A, OR11A1, OR1A2, ZNF467, PHEX, CCDC40, PCDHGA1, CDH9, NPVF, SLC6A12, DIPK2B, RASL11B, DENND2A, CALB2, FGD2, KIR3DL1, CDH20,
G6PC2, ASCL3, TEF, ITGA2B, DLGAP2, SHC3, OR5I1, CABP2, CDKL5, KIF1A, NTRK1, CDK5R2, NXPH3, TAS2R13, PCDHA3, CIAO3, GPR173, POU3F4, OR3A2, MC3R, TACR3, GBX2, ETV2, H2AC7, REEP2,
ALLC, THEMIS2, KLK14, FEZF2, OBP2A, XRCC3, GPC1, PCDHB1, HMX1, CACNA1B, PRSS16, FGF22, UBTD1, CACNA1C, AGAP2, TMEM231, FN3K, ATP2B3, RAB6B, SPIN2A, PDE12, ZFP36, OR1E1, CCL7, P2RX3,
KRTAP2-3, MCHR1, HSD17B1, CIBAR1, DLEC1, ZBTB7C, BMP5, ATP8B3, PCDHGA9, KCNS3, PLEKHH3, ACTN3, GK2, NALF1, ARL15, H3-4, MS4A12, GABRA3, ADAM11, GRK1, ARHGEF4, NPFFR1, SLC22A2, DDX41, TAS2R7,
NPBWR2, TBX5, FXYD5, OR1G1, TRPC7, CCDC87, TRIM46, TBX6, TMEM40, CD300C, OR1D2, B3GALT1, CA5B, HAND2, EXOC6B, MEF2B, PKDREJ, TRPC6, CABP1, C5AR2, H4C7, NCS1, STXBP5L, KCNF1, TAS2R16,
NIPSNAP3B, FNDC8, POM121L2, MROH9, LRRC36, KCNJ4, CALCR, PLPPR3, EFNA5, CETN1, MED9, THAP3, HOXC5, TREM2, ARL4C, SLC22A14, GNAT1, PITPNM3, CSTPP1, CEACAM21, MMP24OS, SLC30A4, PRKG1, FLNC, TTC23,
OR1F1, MAPK12, PPIAL4H, CELA3A, CCDC169-SOHLH2, OPN1SW, CACNA1E, FCGR2B, CNKSR2, PLPPR4, PSPN, ETV3, SCG5, RIMBP2, NOL3, OCM2, KANK3, NFKBIL1, SAMD14, ST3GAL5, NXF3, RYR2, GABRR2, RIMS1, ADAM29,
AP3M2, ZNF688, AGTR2, MC2R, FAAP20, ARMCX1, OXT, KIR2DS4, PGM5, UGT1A8, MMP23B, HOXD12, GABRQ, CD300A, PRDM8, RNASE12, MEAK7, AKAP6, STK10, LRAT, CUZD1, GPRIN2, ZNF701, EPN3, PLA2G2E,
PTGS1, CFAP46, HSF4, HTR2C, SAMSN1, PHF13, CSN1S1, CLPS, AMBN, DYRK3, CRELD2, ADRB1, FLRT1, EDN1, MSTN, FCN2, CHRND, H2BC9, PGBD5, VGLL1, KCNIP1, HEYL, NACAD, FOXD3, FOXB1,
RRH, ETV7, HAPLN2, ADAM18, PDE4A, TRIM49B, ITGA8, TSC22D3, GABRA4, BTNL3, RAB3A, GPR25, SLIT3, CPLX3, TSPAN12, HTR3B, SHANK1, H2BC11, IER5, BCAT2, PCLO, SLC35C1, ABCA4, GFM1, SYN2,
CDH22, TPSD1, FGF12, GPR68, KIAA1614, GHRHR, ERVMER34-1, SLC25A23, MIER2, SDK2, OVOL3, MLNR, MLLT1, NRDE2, GNAT2, LOC102725023, GLP2R, INHA, GRM2, NPAS1, HOOK3, MC5R, PAX4, DRC11, RNF17,
GRM3, ZBTB3, NGF, EFR3B, RAPSN, SHB, CUBN, CACNA1F, FRRS1L, CATSPERH, KLRG1, FOXL1, DAGLA, MTNR1A, ST8SIA2, ZNF613, PCDHA9, ADRA1B, AQP2, GP6, ZNF214, TAS2R4, TREM1, NOS1AP, ZNF350,
NR1H2, FGF21, SEC14L5, TTC22, SPATA6L, EXTL1, GAGE1, PSG4, SLCO3A1, SPI1, STAT4, ZNF154, EFHC2, GJA3, TFPT, GPR50, TBCEL, FSCN3, CHD9NB, CLCN1, PDE7B, HCRT, RFX1, NDST3, FGF16,
DNAI2, PCDHGA11, S1PR5, EPX, PRKAG2, OMP, NIPAL3, ZPBP, CLDN11, EPS8L1, HROB, ZNF155, GML, STEEP1, PGP, LHX3, CDADC1, NKX2-8, CRMP1, ZNF197, CLBA1, RAD21L1, VSX1, BDKRB1, PADI2,
PRKX, PURG, SPACA1, PCDHA6, KIF25, OR1D4, BTG4, PRKN, GPR37L1, AGK, RLN2, DIPK1A, AGPAT4, LY6H, NTN1, ZNF585B, RBP3, SLC5A4, TSSK1B, WDR7, IRF6, OR7C1, CMKLR1, CHRNB4, PARP8,
NKX2-5, PRKAR1B, PCDH11X, ADCY10, KREMEN2, PLAAT2, TAS2R8, CNGB1, GNG13, SYT13, ZSCAN9, LUZP2, FKBP8, S100A5, BRSK2, KHDRBS2, KIF24, EXD3, B3GALT4, DNALI1, MYH15, CPA2, MRLN, XCR1, RAPGEF3,
CEMP1, LBP, LMX1B, CRX, CCKAR, TTYH1, FOXL2, MRM1, ARMC7, TLX3, PDHA2, ADRA1A, UCP1, CNGA3, DRD3, MUC1, HSPA2, CAMK4, CTRL, TFDP2, RCVRN, CHRNA4, CASR, DNAJC28, DNAH7,
UMOD, MYBPH, CNTNAP3B, CPA1, PAX3, OR2B2, COL19A1, GUCY2D, TLN2, MDH2, RFPL1, GLRA1, ADAMTS12, OR2F1, PGK2, PAPOLB, CAMK2B, SOX21, BICDL1, RFX3, MAPK4, PTGER1, CD101, HMGN5, DNAAF3,
RFX2, GHR, TDRKH, KRTAP9-9, IL1RAPL1, HOXA3, BFSP2, CCDC121, CDY1, SCRT1, BAIAP3, PBOV1, CEND1, TEK, GAD2, SHOX, GTPBP10, CNPY4, ALOXE3, NDOR1, HIC1, SCN3A, ZNF343, NPR1, CACNB1,
PNLIP, PRDM11, SCPEP1, TULP2, DCX, NR5A2, ANP32D, GEMIN8, RAPGEF4, COPS6, ADAM21, GABRB1, DEFA4, SSX1, TRAPPC14, KCNIP2, ZIM2, ATG10, KRT35, ACYP2, RDH5, MOB3B, GLI2, POMC, H1-3,
FSTL4, ARHGDIG, DENND2D, RNF122, NPTX2, RAB27B, ANGPTL3, KIAA0408, CCDC134, SPEG, CALML3, ACOT8, ELOA2, CACNB4, ZBP1, CSDC2, CCDC102B, TYW2, BMP15, HFE, ODAD2, POU1F1, GRK4, OPRK1, GRIK1

Decreased expression (1000):
RPS4Y1 ALDH1A1 S100P RHOB ANXA5 CEBPA APOH APOA2 MCM3 NFIL3 SKIC2 CLTC ANKRD10 EZH2 PIK3R4 DDX5 RPS6KA3 AHSG IBTK TARBP1 PUM2 IGF2R RNASE7 ODAM TRAM2
MTPAP HEATR1 AGMAT USP8 ANKRD17 TBP ASCC3 ABCE1 NCOA4 GMDS YTHDC1 CSK SEC16A MAP4K4 AKT1 ARGLU1 TXLNA GDF15 CCNA2 LBR FBXO7 POLA1 APOA1 TOMM70 FASTKD5
PPM1D NNT MCUR1 ITIH2 MTTP SEC23A RNF220 GALE HACD2 BIRC2 PRPSAP1 EML4 VDAC1 YME1L1 TPX2 NPIPB5 ZMYND11 NOLC1 ZBTB11 C1GALT1 TCERG1 CASC3 MARCHF7 PSMG1 FNBP4
LRPPRC MCM10 TFB1M NCK2 HLF HERPUD1 SEC31A ETFB APOB SLC5A6 PLK1 BICD2 CASP7 MGST2 TLE1 ASPSCR1 RSAD1 SUPT16H SULT1A2 PCMTD2 SERPINC1 LYSET WDR43 KPNA2 SIAH2
PEBP1 SMG8 TJP2 SLC25A13 ZDHHC6 RANBP9 PYCR1 C5 SLC7A6 YTHDF1 SLC16A6 IGF2 YIF1A GGNBP2 UBP1 KIF5B SIRAL2 EHBP1 SORD PROM1 LYZ PISD APOC3 NCOA6 RBM28
ABCC2 CDK4 SCAF8 SPHK1 NCBP3 EPRS1 ENOPH1 MPZL1 XPO1 CAPN7 RBM6 RTCB TBC1D4 GPC3 COL9A3 NIPSNAP1 ALDH18A1 IST1 ANP32B CHPT1 REV3L TRIM37 SCAND1 GRSF1 AXIN1
CHKA IARS1 WAC STX16 RPS6KB1 CLPX TGFBR2 SH3BP4 HPD ASAP1 PYGL ZBTB24 PDLIM1 TAF11 TRPC4AP ASXL1 PCBD1 LCAT SEMA4D AKIRIN1 LPGAT1 RPL36AL DMAC2L MBNL3 NEMF
SECISBP2 SPTLC1 CNNM3 UBE4A HNRNPDL SETD5 SLC27A2 NAA35 NPR2 FLNA SLC25A2 PITPNB IQGAP2 RBM14-RBM4 SERPIND1 OXA1L TIA1 TM9SF2 SERINC1 MEX3C SRSF2 DONSON CHMP4B GAS2 WAPL
SPOP PPP2R3C RAB4A MPHOSPH10 PCNA PARN CNDP2 ZNF518A TULP4 SLC39A6 POLR2B EPB41L2 U2SURP MAPK6 LARP4 CLOCK MDN1 NHERF1 PIGG GOLPH3 AFG3L2 LGR4 MTR VCP PIK3C2A
AMBP SLC17A9 UBA2 APOM PNN ATAD2B TUBD1 LASP1 C2CD5 GCNT1 SNX5 SLC22A5 CEBPG CPPED1 RBP4 CTPS1 BLVRA CSE1L STAM RPP38 GCSH PTCD3 HNRNPF KIN LYRM1
ATMIN MCM5 UQCR10 CCDC6 SESN1 GCH1 HMGA2 MAP3K4 PFAS SLC19A2 COX15 UCKL1 DCPH1 ANAPC1 IL17RB SLC22A3 AIMP1 TM9SF3 DUS1L FBF1 ZNF587 NSMCE4A EAPP VIL1 MTMR4
UNKL NIP7 SEC23IP AKR1D1 NOL8 TUG1 GK KPNA3 RMND1 PARP4 ATP1B1 PAAF1 FOXRED2 BCLAF1 RBM25 NT5C2 USO1 ATP7B YAP1 UTP20 CMPK1 TOP2A PRMT3 PPP2R2A SS18L1
DPH2 AUH ANKRD40 TTC28 HNRNPR THAP11 MTUS1 CTCF FABP1 CMC2 ABCG5 SETX SERINC5 MARF1 POLG2 SRP54 FLVCR2 F7 SLC35D2 NUP62 FAM8A1 LRBA B4GAT1 RBM15 PRP4K
SERPINF1 PPID STX17 GNA11 THUMPD1 RETSAT UQCRC2 MRPS2 EIF5B RANBP2 GOLGA8A ATG9A BZW1 MCM9 ASDURF CDR2 MED17 DNAJC10 SLC38A10 GCNT3 PHF10 ANAPC5 UAP1L1 KMT5B SEMA3B
MIS12 CDCA4 SMC5 IDE COQ2 UPF3A PRMT5 SSUH2 SMC6 SLC41A3 MTIF2 SLC25A46 IPO4 COMMD3-BMI1 HSD17B7 NUP54 LPP ZNF106 TMEM185B ATP6V1G1 CAPNS1 TOP2B STOM ZNF189 ERLIN1
MEMO1 MRS2 HELZ HADHA ZCCHC8 MGA JARID2 CORO1C CNRIP1 DHX29 BCAS3 SUZ12 BTAF1 PUM1 HSPD1 SDAD1 TNFRSF10B FKBP3 P4HB WDR33 CEP43 DHRS11 DDX46 HHEX DAAM1
RBBP6 G3BP2 HMOX1 NPC1 PICALM PLAGL2 GAPVD1 HNRNPK GALNT1 ACY1 TIMM13 ADNP CENPN SHCBP1 KAT7 SSR1 MYO5C CNPY2 CSTF3 NAP1L4 ARFGEF2 ASH2L GRB14 SF3A1 NUBPL
SKIC3 NRBF2 USP7 PPRC1 NEK9 HDAC1 SCFD1 ARL5A MED13 TMEM135 RPS15A GUF1 SLC52A2 SULT2A1 VPS54 ASGR1 OSBPL9 GPATCH8 PDZK1 ITGAL JPT1 FRAT2 USP1 HNRNPD MRPL3
ACIN1 JMJD1C RNMT CDC6 SEC24A BLTP3B ZBTB35 PRDX1 ORM2 BTN3A2 TMEM267 SHOC2 TRIM27 PRKAR1A DYNC1H1 KIAA0232 SCML1 NUP43 RPN2 LRP5 MED23 ASF1A DAZAP1 ABHD2 NAE1
CRYL1 MACF1 ZBED1 ATAD2 EIF3B ACTG1 SMPD4 MICU2 CUL4A WDR6 SERBP1 SAC3D1 NUP98 GJB1 CCDC59 TBC1D3G ZNF587B TXNDC9 MDC1 ZNF266 CEP76 GDI2 PABPN1 KIF1B HERC1
YTHDF2 ALG8 TM9SF1 PIEZO2 TXNDC5 TSTD2 GOT2 IGFBP4 DLGAP5 ABCA5 NCOA3 PPP6C NFKBIA THOC2 NARS2 DKK1 SON AKAP8 USP36 CENPC EIF4B SCCPDH SLC43A1 CPB2 RELN
ANKFY1 APPL2 PPM1H VEZF1 DDX10 GMPPA UGGT1 SREK1 PAXBP1 FOXK2 SACS AKAP17A TTC31 HSPA5 SIGMAR1 IKZF5 MAGED1 NPLOC4 IARS2 PSPC1 RBM12 DUSP14 RAB7A ESF1 FMR1
YRDC CS MRPL19 PPFIBP2 MKI67 CABIN1 BPTF CTSB GAA CEP85 RTRAF EIF3J PDE3B INPP5A SDR39U1 BRD3 LANCL1 LARS1 CFI UTP3 SLC39A14 PALB2 PPP2CA PDSS1 RMI1
CAPRIN1 PHYH ATXN7 GOLGA1 PCYT2 CHD1 POP5 RPS6KC1 RBM39 RIOK2 EP300 ACOX2 TLCD3A CYP1A1 GIGYF2 PRPF39 PRPF4 HAPSTR1 SMCO4 SERPINA7 CAPZB POGLUT2 PPP1R8 TRAPPC8 ABCB7
EIF4E ITCH AGO2 FLNB SMIM10L1 CLCN3 PM20D1 CDK7 SPAG9 SMAP1 COASY INPP5F PHKB DKC1 TRIM26 COCH C4BPB ARPP19 SAA4 ID2 ZFYVE16 CTSH NISCH PDF SNX24
ATP6V0E2 TOR1AIP2 RPS6KA1 B2M CLK4 ELOVL2 ROCK2 RPS27 ZMPSTE24 ACTN4 MYC LIPC RBM38 LUC7L3 YTHDC2 TF CD99 FIP1L1 UPF2 KDM5D CGGBP1 IMPA2 SOAT2 PJA2 PSMB1
PNISR MTO1 ECHS1 HADHB LIN7C FXN SPG11 PDCD11 IPO7 GTPBP4 TASOR2 ORM1 DNAJC9 KIF23 PRKDC IGFBP1 CIDEB PSMA3 KRT10 MSX1 BDH1 SH3D19 SFPQ TLK2 YTHDF3
SOBP MATN3 NUP133 BLMH CLIP1 RPS26 FUBP3 ACTMAP SNX6 ABCB6 CTSA GCLC TFB2M BNIP2 NELFA SIRT7 SRPK1 NELFB MCCC2 F5 SF3B1 XPC BUB3 PSMD3 CDIPT
XPA SRSF3 NRIP1 ZWILCH C3 LOC124907782 LOC128125822 SEC61B DIXDC1 ILK IDI1 LCMT2 AGTPBP1 TFF1 HSPA4L FCHSD2 IPO5 NUP153 NASP CDCA3 MRPS30 WDR1 KIF2C SUN2 NUP210
TIMM10B TRIM28 MPC1 MAK16 MRGBP ADGRG6 DDX19A EIF4G1 GCFC2 DHRS2 CSP2 NR0B2 HEATR3 ETNK1 PREB TIMM9 TSKU PPFIA1 RNASE4 AAR2 CSTF1 OGFOD1 XPO7 MXRA8 VMP1
CARMIL1 NUP160 TACC3 DDHD2 TUBGCP3 GTF3C3 SERPINA3 GPBP1L1 PSMC4 SETBP1 PDHA1 PSMD7 A1CF KIF14 TOR1AIP1 TMEM214 TRAF1 PANK2 PUS7 SPECC1L COPB1 DUSP3 IPPK VCPKMT APEX1
PLAC8 ECHDC1 MPHOSPH9 FRS2 UBIAD1 SUV39H1 SIRPG BAG1 AURKA DEK XPO6 RETREG3 NQO2 EIF5 HNRNPU TARS1 SPAST LIMA1 WDR12 LAMB1 THAP12 BRD7 PIPOX PTBP1 GOLGA4
LTN1 CD164 RBL2 CARM1 TMX1 CYP27A1 TSPYL1 NFE2L2 CRK WDR11 GALNT2 PLEKHB1 CH25H CHUK MAP2K4 IL32 HMMR ARL6IP1 NOC3L GSTT1 NLRP4 ASXL2 EEIG1 ENDOG CTDSP2
SNTB1 FTL AGR2 TMEM43 ACSS3 FAM50A SEC13 TMED7 UBE4B MFHAS1 PTGES3 SCML2 PCYOX1 TESC NOP56 XRCC5 UVRAG PHF2 BTBD3 ZNF7 COX5A XPOT RPS29 DGAT1 HACD1
BMS1 GOLGA6L9 ZFR KDM1A DHFR RALGAPB ISCA1 PDCD2 SECISBP2L TRIP12 EPS8 LOC124907837 ATP5PD CLIC4 CRTC3 MMUT SRRM1 SEPTIN8 PPM1G UBA5 MTG1 SLC37A4 EXOC5 RIOX2 ZNF146
NT5C STAMBP CRLF1 AP1AR HMGCS1 ADO ADGRA3 TRIM44 NEDD8 ZNF672 MED13L DHTKD1 DCXR GPX2 GOLT1A POGLUT1 SRPRB CKAP2 PRPF8 ELAVL1 SETD2 MRPS18B RAD23B MED24 RFWD3
CCT3 WDR82 ACSF2 ISCU ARIH2 GIPC2 EIF1AY RPRD2 RFK AOPEP PROS1 NFYA HOMER2 CENPA FBXL4 ZHX2 PMEPA1 SAR1B MX2 CCNI PRPF3 SLC1A4 SLC35F2 TSR1 GSPT1
SPTAN1 PHGDH TGFBR3 SMARCA5 FER PTGDS SGPL1 SENP2 RBM10 SETD3 SEPHS2 SEPHS1 FOXN3 LSG1 POLR3D SIK3 GFPT1 REXO4 PARP2 DECR2 GYG2 MRPL42 MKRN2 HNRNPA2B1 GLG1
PDLIM5 RSRP1 PSMD1 SHTN1 SMAD7 CYTH1 SEH1L REV1 RDH11 TMEM184C KHNYN SEC24B BAG2 PHLPP1 IRS1 DNAJC15 RNF38 DCAF11 LRRC59 PPIG FASTKD2 FGA NAA15 SLC30A10 CTPS2
RBM4 ARID4A PCK2 MPHOSPH8 SLC25A3 MAPRE1 MBIP TBX3 THADA SMC3 MAPKAP1 POLR1G MAN2A1 HACD3 DDX3Y CCNL2 TPR ITPR2 RAB23 ANP32E TRIAP1 EMC8 NCAPH PHACTR2 RNF114
